Set: CDK4
Organism: Homo sapiens
Source: Harmonizome dataset CM4AI KOLF21J CRISPRi Gene Perturbation Atlas
Set type: gene perturbation
Association: gene-gene perturbation associations by differential expression of gene A following perturbation of gene B
Measurement: gene expression by RNA-seq
cyclin-dependent kinase 4. The protein encoded by this gene is a member of the Ser/Thr protein kinase family. This protein is highly similar to the gene products of S. cerevisiae cdc28 and S. pombe cdc2. It is a catalytic subunit of the protein kinase complex that is important for cell cycle G1 phase progression. The activity of this kinase is restricted to the G1-S phase, which is controlled by the regulatory subunits D-type cyclins and CDK inhibitor p16(INK4a). This kinase was shown to be responsible for the phosphorylation of retinoblastoma gene product (Rb). Mutations in this gene as well as in its related proteins including D-type cyclins, p16(INK4a) and Rb were all found to be associated with tumorigenesis of a variety of cancers. Multiple polyadenylation sites of this gene have been reported. [provided by RefSeq, Jul 2008] (NCBI Entrez Gene Database, 1019)

Increased expression (248):
CLDN5, HTR6, MS4A4E, PPP3R2, SLC26A1, PI16, ALOX15, CELF3, ANKRD22, TMEM176A, TRIM15, MYO7A, MYBPHL, ZACN, VIT, SLC25A11, FOXD1, ATP13A4, RS1, EFHB, SLC22A11, SLC22A14, GPR6, COL20A1, GLUD2,
SOX18, KCNE1, ATOH1, PTGS1, OR6J1, TECTB, EMCN, ERAP2, PCDHGA12, PRSS21, MS4A6A, KHDC3L, SLC28A2, ARPP21, ZBTB42, OR10A2, CCL5, FOXR1, KCNJ9, SIGLEC7, GRIA2, ADGB, PTGER1, MS4A15, DHRS9,
TEX101, LOC128125816, PPDPFL, H2BW1, RTL5, TLCD5, LORICRIN, GUCY1A1, SMIM38, EIF2S3B, SULT1B1, ALDOB, H2BW2, CFAP276, AKAIN1, LRTM3, CIMIP2B, CPNE8-AS1, NOTCH2NLB, CIMIP3, H2BK1, OOSP4B, H4C12, H4C14, RHEX,
ROPN1B, LAT, PGA5, PTCHD3, GJD2, KLRF1, KLRF2, TLR4, HAPLN2, TMEM236, C10orf67, ANXA10, SAMD11, ZNF683, GPR37L1, CXCL13, MGAT4D, FFAR1, OR2T8, TMIGD1, SRGN, ABCC11, IFIT1B, ACSL5, MYEOV,
CHRD, GPT, TMEM86A, OR56A4, EDN1, ADGRA1, PCP2, SCML4, TAS2R50, BPIFB4, NPBWR1, OR56A3, CCDC154, PALMD, FZD1, SCGB1A1, ZMYND15, MAGEB17, PHOSPHO1, PMP2, CLEC7A, PCDHGB1, APOC4, HUS1B, IL36R,
HMGB4, NYX, CLUL1, CCNA1, CNR2, WNT2, CLEC18A, SMPD1, HIGD2B, LYZ, DLX6, CCDC27, RGCC, ZMYND10, P2RX3, SLC36A2, KLK7, OCM, CRHBP, MB, SYTL4, GALNT9, PRSS37, CCNO, TTC36,
CDC14C, TGM3, TGM5, NKPD1, PADI4, LANCL3, ALLC, IL37, TRPM5, GPD1, CD38, PSD2, DKK2, A1CF, ASCL3, NLRP9, COL8A2, CLIP4, BTK, GRAMD1B, TBC1D9, MRPL32, KHSRP, SHQ1, TMEM213,
CLINT1, SHISA2, ASL, C19orf44, SMPD4, IFFO2, IFRD1, AMOT, ZNF799, COQ6, RWDD1, FAM219B, PTPRN, INTS6L, ANPEP, ALAS2, SFPQ, CBX1, GPC4, TSEN34, ZNF587, XKR6, CAMK4, SMIM45, SLC16A9,
VTI1B, ARL17A, NOC2L, FAR2, BCLAF3, ARHGAP10, NPFFR1, ZNF341, DENND1B, FAAP20, CCDC73, NUDT21, LURAP1, RBM43, SPRED1, WRNIP1, ATOX1, CILK1, ZNF33A, SELENOO, CNEP1R1, CFAP61, TMEM100, FOXP2, ANKRD53,
PITX3, ABCB1, PLK5, CD36, IDO2, NAP1L4, PRPF4, CDC73, RBM10, ITCH, ZNF738, GLS, TAF1, EPS8L2, HTR3E, FAM229A, TRIM71, TMEM178B, TENM3, POLR3G, VCAN, BAG6, A2M

Decreased expression (112):
SPATS1, CDK4, SYCE2, EIF3B, CEACAM19, C3orf49, GATA4, ARMC12, HNF4A, SPAG8, RAD51AP2, MYH13, OR2B6, NLRP1, POPDC2, GPRC5A, RAMP3, TRAF3IP3, P2RY6, FRMPD2, GAPDHS, TRPM8, TMPRSS7, CLIC2, C2orf78,
ADAMTS9, SIGLEC10, DNAI7, PCDHB9, ITPRID1, CXCL2, C10orf105, BHLHA15, EPHA5, ADGRG3, CYSLTR1, KCNE4, ZNF541, SLC46A3, FAM209B, SLC6A12, ERG28, NACAD, PTGER3, ALDH6A1, BBS9, WDFY1, RPS6, TP53INP2, PRCD,
KCNK12, GHR, RTN4R, COX10, SPATA12, ATAD3C, C5orf47, CYP2B6, KANSL1L, PLXNC1, PFKFB4, MEF2C, TMEM74B, C1R, DNAH12, EEF1E1, MANBA, RASL10B, SAXO5, UBE2Q1, ZIC2, NUP93, CDK2AP2, PSMC5, SS18,
LIG4, WDR76, MROH8, ITPKC, SLC27A3, GBF1, ATAD3B, CPN1, NQO2, MIMS2, TSPAN31, PURG, ATP11B, PRORP, NKIRAS2, IL17RB, CADM2, RPAP1, PRPF38A, EHMT1, TTC39A, GPR158, PIK3R2, RPN1, CCT6A,
BRD3, CAMKK1, HSPA5, CREBBP, HACD1, ARL2, INPP5F, PKNOX1, DTX3, SLC2A12, C6orf132, SLC45A1
